Gene list: Fluvoxamine_HepG2/C3A
Species: Homo sapiens
Database: Harmonizome dataset Tahoe Therapeutics Tahoe 100M Perturbation Atlas
Description: Fluvoxamine perturbation in HepG2/C3A cell line (Tahoe Therapeutics)
Set type: drug perturbation
Association: gene-drug perturbation associations by differential expression of gene following drug perturbation
Measurement: gene expression by RNA-seq

Increased expression (100):
- FNDC3B (fibronectin type III domain containing 3B)
- LRMDA (leucine rich melanocyte differentiation associated)
- SAMD4A (sterile alpha motif domain containing 4A)
- AKAP12 (A-kinase anchoring protein 12)
- ERRFI1 (ERBB receptor feedback inhibitor 1)
- HIVEP2 (HIVEP zinc finger 2)
- GBE1 (1,4-alpha-glucan branching enzyme 1)
- SPTBN1 (spectrin beta, non-erythrocytic 1)
- ATXN1 (ataxin 1)
- ASPH (aspartate beta-hydroxylase)
- AFDN (afadin, adherens junction formation factor)
- NEDD4L (NEDD4 like E3 ubiquitin protein ligase)
- TNS1 (tensin 1)
- RPL3 (ribosomal protein L3)
- MYH9 (myosin heavy chain 9)
- RALGAPA2 (Ral GTPase activating protein catalytic subunit alpha 2)
- TRIO (trio Rho guanine nucleotide exchange factor)
- DTNA (dystrobrevin alpha)
- MSI2 (musashi RNA binding protein 2)
- ELL2 (elongation factor for RNA polymerase II 2)
- ABCA1 (ATP binding cassette subfamily A member 1)
- SVIL (supervillin)
- LRRTM4 (leucine rich repeat transmembrane neuronal 4)
- FMNL2 (formin like 2)
- ROBO1 (roundabout guidance receptor 1)
- NDRG1 (N-myc downstream regulated 1)
- ZMIZ1 (zinc finger MIZ-type containing 1)
- IQSEC1 (IQ motif and Sec7 domain ArfGEF 1)
- PRELID2 (PRELI domain containing 2)
- SMAD3 (SMAD family member 3)
- SLC41A2 (solute carrier family 41 member 2)
- GSE1 (Gse1 coiled-coil protein)
- KIAA1217 (KIAA1217)
- FLNB (filamin B)
- PLEC (plectin)
- AGAP1 (ArfGAP with GTPase domain, ankyrin repeat and PH domain 1)
- ITGA2 (integrin subunit alpha 2)
- EEF2 (eukaryotic translation elongation factor 2)
- EXT1 (exostosin glycosyltransferase 1)
- MAGI2 (membrane associated guanylate kinase, WW and PDZ domain containing 2)
- MYO1B (myosin IB)
- DSCAM (DS cell adhesion molecule)
- ACTR3 (actin related protein 3)
- SPSB1 (splA/ryanodine receptor domain and SOCS box containing 1)
- TBC1D22A (TBC1 domain family member 22A)
- ACSL5 (acyl-CoA synthetase long chain family member 5)
- MDM2 (MDM2 proto-oncogene)
- NFATC2 (nuclear factor of activated T cells 2)
- CRLS1 (cardiolipin synthase 1)
- TNFAIP3 (TNF alpha induced protein 3)
- FLNA (filamin A)
- PTK2 (protein tyrosine kinase 2)
- ARFGEF3 (ARFGEF family member 3)
- DOCK4 (dedicator of cytokinesis 4)
- GRB10 (growth factor receptor bound protein 10)
- HLF (HLF transcription factor, PAR bZIP family member)
- MACF1 (microtubule actin crosslinking factor 1)
- ZNF292 (zinc finger protein 292)
- JAG1 (jagged canonical Notch ligand 1)
- ANO6 (anoctamin 6)
- IL4R (interleukin 4 receptor)
- PUM2 (pumilio RNA binding family member 2)
- SPATS2L (spermatogenesis associated serine rich 2 like)
- GPC6 (glypican 6)
- VEGFA (vascular endothelial growth factor A)
- MAP4K3 (mitogen-activated protein kinase kinase kinase kinase 3)
- DENND1A (DENN domain containing 1A)
- DIDO1 (death inducer-obliterator 1)
- NGLY1 (N-glycanase 1)
- SORL1 (sortilin related receptor 1)
- EEF1A1 (eukaryotic translation elongation factor 1 alpha 1)
- DOCK5 (dedicator of cytokinesis 5)
- KDM3A (lysine demethylase 3A)
- KDM7A (lysine demethylase 7A)
- SOD2 (superoxide dismutase 2)
- PPARD (peroxisome proliferator activated receptor delta)
- FBXO42 (F-box protein 42)
- FN1 (fibronectin 1)
- SBF2 (SET binding factor 2)
- YEATS2 (YEATS domain containing 2)
- MTSS1 (MTSS I-BAR domain containing 1)
- FNIP1 (folliculin interacting protein 1)
- RELL1 (RELT like 1)
- FHIP1A (FHF complex subunit HOOK interacting protein 1A)
- B4GALT5 (beta-1,4-galactosyltransferase 5)
- SLC22A23 (solute carrier family 22 member 23)
- PCCA (propionyl-CoA carboxylase subunit alpha)
- KYNU (kynureninase)
- SHB (SH2 domain containing adaptor protein B)
- FAT1 (FAT atypical cadherin 1)
- UACA (uveal autoantigen with coiled-coil domains and ankyrin repeats)
- PTPRN2 (protein tyrosine phosphatase receptor type N2)
- PDE8A (phosphodiesterase 8A)
- USP47 (ubiquitin specific peptidase 47)
- NCKAP1 (NCK associated protein 1)
- ARHGAP9 (Rho GTPase activating protein 9)
- RAPGEF1 (Rap guanine nucleotide exchange factor 1)
- PLXDC2 (plexin domain containing 2)
- FRK (fyn related Src family tyrosine kinase)
- CHKA (choline kinase alpha)

Decreased expression (100):
- SERPINA1 (serpin family A member 1)
- APOB (apolipoprotein B)
- FBF1 (Fas binding factor 1)
- RPS6 (ribosomal protein S6)
- MT2A (metallothionein 2A)
- FTL (ferritin light chain)
- GAPDH (glyceraldehyde-3-phosphate dehydrogenase)
- GPC3 (glypican 3)
- RPL11 (ribosomal protein L11)
- TIMP1 (TIMP metallopeptidase inhibitor 1)
- TRIM26 (tripartite motif containing 26)
- APOA2 (apolipoprotein A2)
- RPLP1 (ribosomal protein lateral stalk subunit P1)
- HSP90B1 (heat shock protein 90 beta family member 1)
- TPT1 (tumor protein, translationally-controlled 1)
- RPL37A (ribosomal protein L37a)
- SLC38A2 (solute carrier family 38 member 2)
- AHSG (alpha 2-HS glycoprotein)
- RPS8 (ribosomal protein S8)
- RPS19 (ribosomal protein S19)
- DLC1 (DLC1 Rho GTPase activating protein)
- RPS24 (ribosomal protein S24)
- PABPC1 (poly(A) binding protein cytoplasmic 1)
- APOA1 (apolipoprotein A1)
- RPS27A (ribosomal protein S27a)
- TM4SF1 (transmembrane 4 L six family member 1)
- RPL34 (ribosomal protein L34)
- RPL31 (ribosomal protein L31)
- RPS12 (ribosomal protein S12)
- ANKRD1 (ankyrin repeat domain 1)
- APOE (apolipoprotein E)
- RPL12 (ribosomal protein L12)
- HSPD1 (heat shock protein family D (Hsp60) member 1)
- CCL20 (C-C motif chemokine ligand 20)
- ARL6IP1 (ARL6 interacting reticulophagy regulator 1)
- RPLP0 (ribosomal protein lateral stalk subunit P0)
- CPE (carboxypeptidase E)
- RRBP1 (ribosome binding protein 1)
- PDIA3 (protein disulfide isomerase family A member 3)
- RPL35A (ribosomal protein L35a)
- TF (transferrin)
- AMBP (alpha-1-microglobulin/bikunin precursor)
- RPS29 (ribosomal protein S29)
- A2M (alpha-2-macroglobulin)
- RPLP2 (ribosomal protein lateral stalk subunit P2)
- ATP1B1 (ATPase Na+/K+ transporting subunit beta 1)
- ITIH2 (inter-alpha-trypsin inhibitor heavy chain 2)
- RPS23 (ribosomal protein S23)
- CP (ceruloplasmin)
- SCD (stearoyl-CoA desaturase)
- RPL23 (ribosomal protein L23)
- RPL26 (ribosomal protein L26)
- EIF1 (eukaryotic translation initiation factor 1)
- PEG10 (paternally expressed 10)
- SELENOP (selenoprotein P)
- EGR1 (early growth response 1)
- RPL19 (ribosomal protein L19)
- NAP1L1 (nucleosome assembly protein 1 like 1)
- RPS14 (ribosomal protein S14)
- GNAS (GNAS complex locus)
- IGFBP1 (insulin like growth factor binding protein 1)
- RPS3 (ribosomal protein S3)
- RPL32 (ribosomal protein L32)
- IER3 (immediate early response 3)
- CANX (calnexin)
- FARP1 (FERM, ARH/RhoGEF and pleckstrin domain protein 1)
- RPL5 (ribosomal protein L5)
- TNFSF14 (TNF superfamily member 14)
- SERPINA3 (serpin family A member 3)
- SLC38A1 (solute carrier family 38 member 1)
- STAU1 (staufen double-stranded RNA binding protein 1)
- ROCK2 (Rho associated coiled-coil containing protein kinase 2)
- ACSL4 (acyl-CoA synthetase long chain family member 4)
- PLCB1 (phospholipase C beta 1)
- PERP (p53 apoptosis effector related to PMP22)
- SMURF2 (SMAD specific E3 ubiquitin protein ligase 2)
- PTMA (prothymosin alpha)
- RPS27 (ribosomal protein S27)
- LMCD1 (LIM and cysteine rich domains 1)
- GDF15 (growth differentiation factor 15)
- RACK1 (receptor for activated C kinase 1)
- EHBP1 (EH domain binding protein 1)
- RPL28 (ribosomal protein L28)
- KIF5B (kinesin family member 5B)
- CST3 (cystatin C)
- UBASH3B (ubiquitin associated and SH3 domain containing B)
- RBM25 (RNA binding motif protein 25)
- LYZ (lysozyme)
- APOC1 (apolipoprotein C1)
- RPL7A (ribosomal protein L7a)
- RPS16 (ribosomal protein S16)
- STK17A (serine/threonine kinase 17a)
- APOH (apolipoprotein H)
- KTN1 (kinectin 1)
- UBE2D2 (ubiquitin conjugating enzyme E2 D2)
- RPL9 (ribosomal protein L9)
- ITPR2 (inositol 1,4,5-trisphosphate receptor type 2)
- HSPA5 (heat shock protein family A (Hsp70) member 5)
- PNRC1 (proline rich nuclear receptor coactivator 1)
- CDH2 (cadherin 2)
